Organism: Mus musculus
Source: PTMsigDB
Category: sites that change under a treatment, curated by PhosphoSitePlus

Proteins with sites that go up (5):
- Akt1 (Akt serine/threonine kinase 1): S473 up; PMID 18083782, 12439288
- Cryab (crystallin, alpha B): S59 up; PMID 19252088, 17993600
- Mapk1 (mitogen-activated protein kinase 1): Y185 up; PMID 16043490, 17606840
- Mapk3 (mitogen-activated protein kinase 3): Y205 up; PMID 16043490, 17606840
- P42225: S727 up

Signature: ISCHEMIA/REPERFUSION
